Goserelin (acetate)_CFPAC-1
Homo sapiens, Harmonizome dataset Tahoe Therapeutics Tahoe 100M Perturbation Atlas

Goserelin (acetate) perturbation in CFPAC-1 cell line (Tahoe Therapeutics)

Set type: drug perturbation
Association: gene-drug perturbation associations by differential expression of gene following drug perturbation
Measurement: gene expression by RNA-seq

Increased expression (100):
- SPTBN1 (spectrin beta, non-erythrocytic 1)
- APLP2 (amyloid beta precursor like protein 2)
- FNDC3B (fibronectin type III domain containing 3B)
- ITGA2 (integrin subunit alpha 2)
- NAMPT (nicotinamide phosphoribosyltransferase)
- MT2A (metallothionein 2A)
- APOL1 (apolipoprotein L1)
- MYH9 (myosin heavy chain 9)
- HSP90AB1 (heat shock protein 90 alpha family class B member 1)
- SAMD4A (sterile alpha motif domain containing 4A)
- PTPN14 (protein tyrosine phosphatase non-receptor type 14)
- HIVEP2 (HIVEP zinc finger 2)
- AKAP12 (A-kinase anchoring protein 12)
- FAM107B (family with sequence similarity 107 member B)
- SMAD3 (SMAD family member 3)
- PPP1R15A (protein phosphatase 1 regulatory subunit 15A)
- FAM3C (FAM3 metabolism regulating signaling molecule C)
- TGM2 (transglutaminase 2)
- NPM1 (nucleophosmin 1)
- DCBLD2 (discoidin, CUB and LCCL domain containing 2)
- TAPBP (TAP binding protein)
- ERRFI1 (ERBB receptor feedback inhibitor 1)
- BRD2 (bromodomain containing 2)
- DOCK5 (dedicator of cytokinesis 5)
- DSCAM (DS cell adhesion molecule)
- APP (amyloid beta precursor protein)
- GOLGB1 (golgin B1)
- B2M (beta-2-microglobulin)
- EPAS1 (endothelial PAS domain protein 1)
- HSPA5 (heat shock protein family A (Hsp70) member 5)
- SGMS2 (sphingomyelin synthase 2)
- BARX2 (BARX homeobox 2)
- SFTPA2 (surfactant protein A2)
- ELL2 (elongation factor for RNA polymerase II 2)
- RPS3 (ribosomal protein S3)
- HNRNPA2B1 (heterogeneous nuclear ribonucleoprotein A2/B1)
- CRIM1 (cysteine rich transmembrane BMP regulator 1)
- TNIP1 (TNFAIP3 interacting protein 1)
- ARRDC3 (arrestin domain containing 3)
- EFNA5 (ephrin A5)
- KTN1 (kinectin 1)
- VMP1 (vacuole membrane protein 1)
- MAP4K4 (mitogen-activated protein kinase kinase kinase kinase 4)
- NRIP1 (nuclear receptor interacting protein 1)
- PPARD (peroxisome proliferator activated receptor delta)
- PCBP2 (poly(rC) binding protein 2)
- HSPA8 (heat shock protein family A (Hsp70) member 8)
- GPCPD1 (glycerophosphocholine phosphodiesterase 1)
- NFE2L1 (NFE2 like bZIP transcription factor 1)
- BHLHE40 (basic helix-loop-helix family member e40)
- ANO6 (anoctamin 6)
- WWTR1 (WW domain containing transcription regulator 1)
- PDZD8 (PDZ domain containing 8)
- HNRNPC (heterogeneous nuclear ribonucleoprotein C)
- JAK1 (Janus kinase 1)
- EZR (ezrin)
- PNN (pinin, desmosome associated protein)
- AHNAK (AHNAK nucleoprotein)
- DSPP (dentin sialophosphoprotein)
- OPTN (optineurin)
- CHD1 (chromodomain helicase DNA binding protein 1)
- TXNIP (thioredoxin interacting protein)
- EIF4A2 (eukaryotic translation initiation factor 4A2)
- SERPINA1 (serpin family A member 1)
- HNRNPA1 (heterogeneous nuclear ribonucleoprotein A1)
- KMT2E (lysine methyltransferase 2E (inactive))
- PDIA6 (protein disulfide isomerase family A member 6)
- TFPI (tissue factor pathway inhibitor)
- CXCL8 (C-X-C motif chemokine ligand 8)
- GALNT2 (polypeptide N-acetylgalactosaminyltransferase 2)
- ARHGAP42 (Rho GTPase activating protein 42)
- SEPTIN9 (septin 9)
- AREG (amphiregulin)
- BNIP3L (BCL2 interacting protein 3 like)
- TOP1 (DNA topoisomerase I)
- HNRNPDL (heterogeneous nuclear ribonucleoprotein D like)
- HOMER2 (homer scaffold protein 2)
- ATF3 (activating transcription factor 3)
- SERINC1 (serine incorporator 1)
- TMEM51 (transmembrane protein 51)
- RAB8B (RAB8B, member RAS oncogene family)
- FAM13A (family with sequence similarity 13 member A)
- SLTM (SAFB like transcription modulator)
- DNAJC5 (DnaJ heat shock protein family (Hsp40) member C5)
- MYL6 (myosin light chain 6)
- NR3C1 (nuclear receptor subfamily 3 group C member 1)
- SDC4 (syndecan 4)
- KIAA1217 (KIAA1217)
- PITPNC1 (phosphatidylinositol transfer protein cytoplasmic 1)
- PLOD2 (procollagen-lysine,2-oxoglutarate 5-dioxygenase 2)
- RPS6 (ribosomal protein S6)
- CFB (complement factor B)
- DST (dystonin)
- ZSWIM6 (zinc finger SWIM-type containing 6)
- PABPC1 (poly(A) binding protein cytoplasmic 1)
- EEF1G (eukaryotic translation elongation factor 1 gamma)
- NOTCH2 (notch receptor 2)
- BNIP3 (BCL2 interacting protein 3)
- TMCC3 (transmembrane and coiled-coil domain family 3)
- RNF19A (ring finger protein 19A, RBR E3 ubiquitin protein ligase)

Decreased expression (100):
- MMP7 (matrix metallopeptidase 7)
- TMSB10 (thymosin beta 10)
- ERO1A (endoplasmic reticulum oxidoreductase 1 alpha)
- F3 (coagulation factor III, tissue factor)
- FUT8 (fucosyltransferase 8)
- S100A6 (S100 calcium binding protein A6)
- HLA-B (major histocompatibility complex, class I, B)
- ACTG1 (actin gamma 1)
- CP (ceruloplasmin)
- HMGA1 (high mobility group AT-hook 1)
- TANC2 (tetratricopeptide repeat, ankyrin repeat and coiled-coil containing 2)
- BCAT1 (branched chain amino acid transaminase 1)
- TPT1 (tumor protein, translationally-controlled 1)
- ANXA2 (annexin A2)
- SEMA4B (semaphorin 4B)
- GNB1 (G protein subunit beta 1)
- MAML2 (mastermind like transcriptional coactivator 2)
- GNAS (GNAS complex locus)
- SEMA3A (semaphorin 3A)
- MUC4 (mucin 4, cell surface associated)
- INPP4B (inositol polyphosphate-4-phosphatase type II B)
- SCD (stearoyl-CoA desaturase)
- HLA-A (major histocompatibility complex, class I, A)
- WSB1 (WD repeat and SOCS box containing 1)
- PGK1 (phosphoglycerate kinase 1)
- RBPJ (recombination signal binding protein for immunoglobulin kappa J region)
- NCKAP5 (NCK associated protein 5)
- PTMA (prothymosin alpha)
- TPM4 (tropomyosin 4)
- PKM (pyruvate kinase M1/2)
- PLAU (plasminogen activator, urokinase)
- NPEPPS (aminopeptidase puromycin sensitive)
- BMPR2 (bone morphogenetic protein receptor type 2)
- EHBP1 (EH domain binding protein 1)
- ITGB1 (integrin subunit beta 1)
- PLAT (plasminogen activator, tissue type)
- DTNA (dystrobrevin alpha)
- HSPG2 (heparan sulfate proteoglycan 2)
- PDLIM5 (PDZ and LIM domain 5)
- PARD3 (par-3 family cell polarity regulator)
- SLCO3A1 (solute carrier organic anion transporter family member 3A1)
- VIM (vimentin)
- RRBP1 (ribosome binding protein 1)
- LASP1 (LIM and SH3 protein 1)
- PRKCA (protein kinase C alpha)
- RCOR1 (REST corepressor 1)
- IER3 (immediate early response 3)
- MEF2A (myocyte enhancer factor 2A)
- MCU (mitochondrial calcium uniporter)
- INSIG1 (insulin induced gene 1)
- RAB7A (RAB7A, member RAS oncogene family)
- RASAL2 (RAS protein activator like 2)
- NT5C2 (5'-nucleotidase, cytosolic II)
- IGFBP3 (insulin like growth factor binding protein 3)
- VCL (vinculin)
- S100A10 (S100 calcium binding protein A10)
- VDAC1 (voltage dependent anion channel 1)
- ITGB4 (integrin subunit beta 4)
- LPP (LIM domain containing preferred translocation partner in lipoma)
- PTPN12 (protein tyrosine phosphatase non-receptor type 12)
- FTH1 (ferritin heavy chain 1)
- JUP (junction plakoglobin)
- SLC38A1 (solute carrier family 38 member 1)
- GAPDH (glyceraldehyde-3-phosphate dehydrogenase)
- MUC5AC (mucin 5AC, oligomeric mucus/gel-forming)
- SEC31A (SEC31 homolog A, COPII component)
- MRPS6 (mitochondrial ribosomal protein S6)
- TMEM165 (transmembrane protein 165)
- BLZF1 (basic leucine zipper nuclear factor 1)
- TBL1XR1 (TBL1X/Y related 1)
- ARPC2 (actin related protein 2/3 complex subunit 2)
- PTTG1IP (PTTG1 interacting protein)
- TMEM123 (transmembrane protein 123)
- PCDH7 (protocadherin 7)
- NPAS2 (neuronal PAS domain protein 2)
- SPAG9 (sperm associated antigen 9)
- ZMYND8 (zinc finger MYND-type containing 8)
- NRG1 (neuregulin 1)
- SESTD1 (SEC14 and spectrin domain containing 1)
- TM4SF1 (transmembrane 4 L six family member 1)
- HMGCS1 (3-hydroxy-3-methylglutaryl-CoA synthase 1)
- TMSB4X (thymosin beta 4 X-linked)
- ARHGAP26 (Rho GTPase activating protein 26)
- ACTN4 (actinin alpha 4)
- LAMB3 (laminin subunit beta 3)
- DHRS9 (dehydrogenase/reductase 9)
- POTEF (POTE ankyrin domain family member F)
- LRRFIP1 (LRR binding FLII interacting protein 1)
- KLF5 (KLF transcription factor 5)
- FBXO11 (F-box protein 11)
- FLNB (filamin B)
- SREBF2 (sterol regulatory element binding transcription factor 2)
- SLC25A36 (solute carrier family 25 member 36)
- ARF1 (ARF GTPase 1)
- ERBIN (erbb2 interacting protein)
- ANKIB1 (ankyrin repeat and IBR domain containing 1)
- STRN3 (striatin 3)
- NFAT5 (nuclear factor of activated T cells 5)
- NDRG1 (N-myc downstream regulated 1)
- TJP1 (tight junction protein 1)
